Compound: methanthelinium bromide
Species: Homo sapiens
Database: DSigDB
Evidence: expression signature from Connectivity Map microarrays

Down in HL60 cells (1):
- RPL37A (ribosomal protein L37a)
